CPC006 AGS 6H-teniposide-1.25
Homo sapiens, Enrichr library LINCS L1000 Chem Pert

Set type: genes differentially expressed after treatment with a drug or compound
Resource: https://clue.io/

Up-regulated or higher (79):
AAGAB, ABHD2, ACKR4, AIRIM, ALDH3A2, ANKLE2, AP1M2, APOA1, APOE, APOOL, ASB6, ASPN, ATG9A, ATP2A3, ATXN2L, BBIP1, BCL2, BCLAF1, CA3, CAPZA2, CASC3, CCDC7, CCHCR1, CD47, CDC14B,
CDC20, CEP135, CFAP298, COL4A3, CREB3L1, DCAF6, DDB1, DDB2, DNAI2, DNASE1L2, DPM3, DTNA, DTX2, DYRK2, ENDOU, ENPP1, ETF1, GAA, GART, HAVCR1, HEBP1, HLTF, HNF4A, HRC, HSPA1L,
IFNA2, IFNGR1, IGFBP1, IGFBP2, IL21R, KCNK5, KDM4A, KIAA0319, KRT84, NR1H2, NRG1, NTRK2, PPP1R12B, PPP2R5D, PTPRC, PTPRF, QPCTL, RAB27A, RFC5, RPP38, RSU1, SMAD3, SMC3, STK10, SYK,
TAPBPL, TIMP3, TM4SF1, ZNF821

Down-regulated or lower (95):
ABCC8, ACAA2, AGRN, AKR1A1, AKR1C1, AP1S1, ARHGAP22, ARHGAP25, ARHGDIB, ARHGEF40, ARMC8, ASB1, ASB8, ATG4A, ATP5MJ, ATP6V0A4, BRCA2, BTN3A1, C2CD2, CCKBR, CD47, CD84, CD86, CDH18, CDH2,
CDK16, CDKL5, CDKN1A, CENPA, CIAO3, CIC, CNIH1, COA1, CRYGC, DAXX, DBH, DDX27, DEGS1, DIAPH2-AS1, DLX4, ECPAS, EDA2R, EID1, EIF4G1, ELOVL5, ENOPH1, FAM149B1, FAM215A, FOXG1, GNA15,
GOLGA7, GPATCH3, GRK3, GSTA1, GTF2A1, GTPBP4, GUCA2B, H2BC5, HEMK1, HROB, IL27RA, ITGB5, KANSL1L, KAT8, KIF5C, LDLRAP1, LSR, LYST, MFNG, MYL9, NPEPL1, NQO2, NUP62, OXCT1, PAGR1,
PKLR, PLEKHH3, PLXNA1, PRB1, PRUNE1, PSMA7, RAB11FIP2, REEP4, RGS5, RMC1, RPL18, RPN1, SOX11, STAT5B, TFDP1, TIMM17B, TNFRSF4, TOPBP1, WSB2, ZC2HC1C
